# CPC006 HA1E 24H-yk 4-279-10.0

Organism: Homo sapiens
Source: Enrichr library LINCS L1000 Chem Pert
Set type: genes differentially expressed after treatment with a drug or compound
Resource: https://clue.io/

Up-regulated or higher (71):
- ACTL7A (actin like 7A)
- ADAM12 (ADAM metallopeptidase domain 12)
- AGRN (agrin)
- AK5 (adenylate kinase 5)
- ALG12 (ALG12 alpha-1,6-mannosyltransferase)
- ALG8 (ALG8 alpha-1,3-glucosyltransferase)
- ALMS1 (ALMS1 centrosome and basal body associated protein)
- ALOX5AP (arachidonate 5-lipoxygenase activating protein)
- ALX3 (ALX homeobox 3)
- AOX1 (aldehyde oxidase 1)
- ATF1 (activating transcription factor 1)
- ATP6V0C (ATPase H+ transporting V0 subunit c)
- BAHCC1 (BAH domain and coiled-coil containing 1)
- BAX (BCL2 associated X, apoptosis regulator)
- BAZ2A (bromodomain adjacent to zinc finger domain 2A)
- BRD3OS (BRD3 opposite strand)
- C1orf116 (chromosome 1 open reading frame 116)
- CA4 (carbonic anhydrase 4)
- CASP6 (caspase 6)
- CCND2 (cyclin D2)
- CNMD (chondromodulin)
- CRLF3 (cytokine receptor like factor 3)
- DLEC1 (DLEC1 cilia and flagella associated protein)
- DTNB (dystrobrevin beta)
- EI24 (EI24 autophagy associated transmembrane protein)
- EMC7 (ER membrane protein complex subunit 7)
- ERC2-IT1 (ERC2 intronic transcript 1)
- FAM149B1 (family with sequence similarity 149 member B1)
- FZR1 (fizzy and cell division cycle 20 related 1)
- GAL (galanin and GMAP prepropeptide)
- GOLGB1 (golgin B1)
- GTF3C2 (general transcription factor IIIC subunit 2)
- H2BC4 (H2B clustered histone 4)
- HDAC6 (histone deacetylase 6)
- HSPH1 (heat shock protein family H (Hsp110) member 1)
- IDH2 (isocitrate dehydrogenase (NADP(+)) 2)
- IDS (iduronate 2-sulfatase)
- IMPG1 (interphotoreceptor matrix proteoglycan 1)
- INKA2 (inka box actin regulator 2)
- INVS (inversin)
- ITGA2B (integrin subunit alpha 2b)
- ITGA7 (integrin subunit alpha 7)
- KCNN4 (potassium calcium-activated channel subfamily N member 4)
- KCNQ2 (potassium voltage-gated channel subfamily Q member 2)
- LINC01565 (long independently transcribed non-coding RNA 1565)
- MAPRE3 (microtubule associated protein RP/EB family member 3)
- NR0B1 (nuclear receptor subfamily 0 group B member 1)
- NR0B2 (nuclear receptor subfamily 0 group B member 2)
- NRF1 (nuclear respiratory factor 1)
- ODR4 (odr-4 GPCR localization factor homolog)
- P4HA2 (prolyl 4-hydroxylase subunit alpha 2)
- PCNA (proliferating cell nuclear antigen)
- PPP1R12B (protein phosphatase 1 regulatory subunit 12B)
- PRPF18 (pre-mRNA processing factor 18)
- PTK2B (protein tyrosine kinase 2 beta)
- RAD50 (RAD50 double strand break repair protein)
- SEC22B (SEC22 homolog B, vesicle trafficking protein)
- SGF29 (SAGA complex associated factor 29)
- SH3BP5 (SH3 domain binding protein 5)
- SZRD1 (SUZ RNA binding domain containing 1)
- TAF1A (TATA-box binding protein associated factor, RNA polymerase I subunit A)
- WFDC8 (WAP four-disulfide core domain 8)
- ZNF783 (zinc finger protein 783)
- ZNF787 (zinc finger protein 787)
- ZNF79 (zinc finger protein 79)
- ZNF821 (zinc finger protein 821)
- ZNF83 (zinc finger protein 83)
- ZNF91 (zinc finger protein 91)
- ZNHIT2 (zinc finger HIT-type containing 2)
- ZNHIT3 (zinc finger HIT-type containing 3)
- ZNHIT6 (zinc finger HIT-type containing 6)

Down-regulated or lower (89):
- GNA11 (G protein subunit alpha 11)
- ARHGAP28 (Rho GTPase activating protein 28)
- ADCY2 (adenylate cyclase 2)
- CTDSP1 (CTD small phosphatase 1)
- ADAM18 (ADAM metallopeptidase domain 18)
- DSCR4 (Down syndrome critical region 4)
- EPB41L1 (erythrocyte membrane protein band 4.1 like 1)
- CD44 (CD44 molecule (IN blood group))
- CMKLR1 (chemerin chemokine-like receptor 1)
- MVB12B (multivesicular body subunit 12B)
- DBH (dopamine beta-hydroxylase)
- ASPH (aspartate beta-hydroxylase)
- AGBL2 (AGBL carboxypeptidase 2)
- EEF1D (eukaryotic translation elongation factor 1 delta)
- EMC8 (ER membrane protein complex subunit 8)
- CLDN18 (claudin 18)
- EPHA3 (EPH receptor A3)
- CDKL3 (cyclin dependent kinase like 3)
- ELOC (elongin C)
- AP3D1 (adaptor related protein complex 3 subunit delta 1)
- APC (APC regulator of Wnt signaling pathway)
- C11orf71 (chromosome 11 open reading frame 71)
- CCL8 (C-C motif chemokine ligand 8)
- GAPDH (glyceraldehyde-3-phosphate dehydrogenase)
- GNAT1 (G protein subunit alpha transducin 1)
- BAP1 (BRCA1 associated deubiquitinase 1)
- CLOCK (clock circadian regulator)
- FNDC4 (fibronectin type III domain containing 4)
- CEP135 (centrosomal protein 135)
- ABCC3 (ATP binding cassette subfamily C member 3)
- ACRV1 (acrosomal vesicle protein 1)
- BACE1 (beta-secretase 1)
- TMEM109 (transmembrane protein 109)
- APC2 (APC regulator of Wnt signaling pathway 2)
- DRAM1 (DNA damage regulated autophagy modulator 1)
- XBP1 (X-box binding protein 1)
- GNL3L (G protein nucleolar 3 like)
- DNAH3 (dynein axonemal heavy chain 3)
- NKAPD1 (NKAP domain containing 1)
- ABCB6 (ATP binding cassette subfamily B member 6 (LAN blood group))
- ACO2 (aconitase 2)
- C14orf93 (chromosome 14 open reading frame 93)
- ATP6AP2 (ATPase H+ transporting accessory protein 2)
- DCK (deoxycytidine kinase)
- KLK13 (kallikrein related peptidase 13)
- CIAPIN1 (cytokine induced apoptosis inhibitor 1)
- PRKCI (protein kinase C iota)
- STAMBP (STAM binding protein)
- PTGES (prostaglandin E synthase)
- COLGALT2 (collagen beta(1-O)galactosyltransferase 2)
- DSG2 (desmoglein 2)
- CCDC59 (coiled-coil domain containing 59)
- BNC2 (basonuclin zinc finger protein 2)
- APBB2 (amyloid beta precursor protein binding family B member 2)
- ARID5B (AT-rich interaction domain 5B)
- RGS2 (regulator of G protein signaling 2)
- NAXD (NAD(P)HX dehydratase)
- CCL18 (C-C motif chemokine ligand 18)
- AKT1 (AKT serine/threonine kinase 1)
- GPAA1 (glycosylphosphatidylinositol anchor attachment 1)
- GULP1 (GULP PTB domain containing engulfment adaptor 1)
- CHRNA3 (cholinergic receptor nicotinic alpha 3 subunit)
- CTDP1 (CTD phosphatase 1)
- CDKN2D (cyclin dependent kinase inhibitor 2D)
- GRN (granulin precursor)
- INSIG1 (insulin induced gene 1)
- TAFAZZIN (tafazzin, phospholipid-lysophospholipid transacylase)
- STIMATE (STIM activating enhancer)
- GORASP2 (golgi reassembly stacking protein 2)
- FAIM (Fas apoptotic inhibitory molecule)
- COX5A (cytochrome c oxidase subunit 5A)
- EIF3B (eukaryotic translation initiation factor 3 subunit B)
- WASF3 (WASP family member 3)
- AKTIP (AKT interacting protein)
- DUSP7 (dual specificity phosphatase 7)
- SNHG20 (small nucleolar RNA host gene 20)
- CCDC81 (coiled-coil domain containing 81)
- ASB8 (ankyrin repeat and SOCS box containing 8)
- ABCG1 (ATP binding cassette subfamily G member 1)
- TSPAN3 (tetraspanin 3)
- MCUR1 (mitochondrial calcium uniporter regulator 1)
- CBFA2T2 (CBFA2/RUNX1 partner transcriptional co-repressor 2)
- CA12 (carbonic anhydrase 12)
- PPIL2 (peptidylprolyl isomerase like 2)
- SPDL1 (spindle apparatus coiled-coil protein 1)
- DHX9 (DExH-box helicase 9)
- ASIC2 (acid sensing ion channel subunit 2)
- LHCGR (luteinizing hormone/choriogonadotropin receptor)
- TM9SF3 (transmembrane 9 superfamily member 3)
